Organism: Homo sapiens
Source: Enrichr library LINCS L1000 Chem Pert
Set type: genes differentially expressed after treatment with a drug or compound
Resource: https://clue.io/

Up-regulated or higher (82):
- ACOX3 (acyl-CoA oxidase 3, pristanoyl)
- ACSBG1 (acyl-CoA synthetase bubblegum family member 1)
- ADCYAP1 (adenylate cyclase activating polypeptide 1)
- ADH5 (alcohol dehydrogenase 5 (class III), chi polypeptide)
- AKR7A2 (aldo-keto reductase family 7 member A2)
- ALOX5AP (arachidonate 5-lipoxygenase activating protein)
- ANGEL2 (angel homolog 2)
- APOE (apolipoprotein E)
- ARHGEF17 (Rho guanine nucleotide exchange factor 17)
- ARL4A (ARF like GTPase 4A)
- ART3 (ADP-ribosyltransferase 3 (inactive))
- ATP2B1 (ATPase plasma membrane Ca2+ transporting 1)
- ATXN2L (ataxin 2 like)
- BHLHE40 (basic helix-loop-helix family member e40)
- CA3 (carbonic anhydrase 3)
- CA5BP1 (carbonic anhydrase 5B pseudogene 1)
- CALCRL (calcitonin receptor like receptor)
- CALM1 (calmodulin 1)
- CAND1 (cullin associated and neddylation dissociated 1)
- CCDC177 (coiled-coil domain containing 177)
- CDH8 (cadherin 8)
- CDKN2A (cyclin dependent kinase inhibitor 2A)
- CEP83 (centrosomal protein 83)
- CFH (complement factor H)
- CFLAR (CASP8 and FADD like apoptosis regulator)
- CKB (creatine kinase B)
- CNOT4 (CCR4-NOT transcription complex subunit 4)
- CRYZ (crystallin zeta)
- CUL5 (cullin 5)
- CYP2A7P1 (cytochrome P450 family 2 subfamily A member 7 pseudogene 1)
- DDB2 (damage specific DNA binding protein 2)
- DDX31 (DEAD-box helicase 31)
- DGCR6L (DiGeorge syndrome critical region gene 6 like)
- DNAH3 (dynein axonemal heavy chain 3)
- DPM2 (dolichyl-phosphate mannosyltransferase subunit 2, regulatory)
- DUSP22 (dual specificity phosphatase 22)
- DYRK1B (dual specificity tyrosine phosphorylation regulated kinase 1B)
- ECH1 (enoyl-CoA hydratase 1)
- EDEM3 (ER degradation enhancing alpha-mannosidase like protein 3)
- EI24 (EI24 autophagy associated transmembrane protein)
- ELAVL2 (ELAV like RNA binding protein 2)
- ELK1 (ETS transcription factor ELK1)
- ELOVL6 (ELOVL fatty acid elongase 6)
- ELP4 (elongator acetyltransferase complex subunit 4)
- ENC1 (ectodermal-neural cortex 1)
- ERAP1 (endoplasmic reticulum aminopeptidase 1)
- ETV2 (ETS variant transcription factor 2)
- FAM163A (family with sequence similarity 163 member A)
- FASTKD2 (FASTK mitochondrial RNA regulator 2)
- FDFT1 (farnesyl-diphosphate farnesyltransferase 1)
- FOXC2 (forkhead box C2)
- FOXL1 (forkhead box L1)
- FRS2 (fibroblast growth factor receptor substrate 2)
- FUBP1 (far upstream element binding protein 1)
- GABRB3 (gamma-aminobutyric acid type A receptor subunit beta3)
- GDF10 (growth differentiation factor 10)
- GFPT1 (glutamine--fructose-6-phosphate transaminase 1)
- GNL3L (G protein nucleolar 3 like)
- GOLGA2 (golgin A2)
- H2BC8 (H2B clustered histone 8)
- HTR3A (5-hydroxytryptamine receptor 3A)
- NOSIP (nitric oxide synthase interacting protein)
- NR1H2 (nuclear receptor subfamily 1 group H member 2)
- NUP133 (nucleoporin 133)
- PNP (purine nucleoside phosphorylase)
- PSMB10 (proteasome 20S subunit beta 10)
- PTPRC (protein tyrosine phosphatase receptor type C)
- RAC2 (Rac family small GTPase 2)
- RAD50 (RAD50 double strand break repair protein)
- RBM6 (RNA binding motif protein 6)
- SH3BP5 (SH3 domain binding protein 5)
- STXBP1 (syntaxin binding protein 1)
- SUGCT (succinyl-CoA:glutarate-CoA transferase)
- SYNE2 (spectrin repeat containing nuclear envelope protein 2)
- TAF1A (TATA-box binding protein associated factor, RNA polymerase I subunit A)
- TMEM59L (transmembrane protein 59 like)
- TP53 (tumor protein p53)
- TRIM13 (tripartite motif containing 13)
- UBQLN2 (ubiquilin 2)
- ZNF93 (zinc finger protein 93)
- ZRSR2 (zinc finger CCCH-type, RNA binding motif and serine/arginine rich 2)
- ZWINT (ZW10 interacting kinetochore protein)

Down-regulated or lower (214):
AMBRA1, DMWD, LSR, ADCY1, RPL39L, HNRNPC, LAGE3, DCAKD, EIF4EBP1, GNAO1, ACTA1, IL1B, PTPRC, GARNL3, ARHGEF10, APPBP2, ANKHD1, EIF4G1, ATP8B4, ATP6AP2, ABHD2, GTF2A1, CES3, CACNG1, ACTR5,
EED, FUT2, GNPDA1, CD47, FRAT2, ARHGDIB, MYL9, ADAM5, HPCA, CIC, CNOT4, CALR, ANKRD27, ERI2, CDC16, KIFBP, BCAR3, ELF5, FKBP14, ANKRD12, CD86, FGFR2, GRK3, CDHR1, CILP,
WASF3, GK, STAT5B, EPS8L2, ARL2, APP, CDC42EP3, COA1, ALOX12B, GAS7, KIF14, GJB5, CACNG2, H2BC5, CACNA1I, FUBP1, CDC123, PIP4K2B, CRK, FOLH1, GRID2, GNAS, COX6A1, ATP6V1D, APAF1,
GPATCH3, PRUNE1, CYP2D6, ADI1, SNCA, GABRA5, GUCA2B, HAMP, RPN1, ADGRA2, ASB1, BCAP29, ARHGEF40, GML, GMIP, TFDP1, KHDC4, FGF18, TIMM17B, GPM6A, AMD1, GNA11, HOXC4, GABRG2, H2BC9,
ALOX12, ARL1, ENOPH1, FRAT1, ARSB, GORASP2, BTD, ZC2HC1C, ACTB, AEBP1, ACOT13, GUCY1A2, CD84, CLDN9, AGGF1, ASXL1, DEGS1, COL4A6, GTPBP4, BTN3A1, DLX4, ANXA3, CHRNA4, DNAAF1, CDKL5,
C2CD2, NENF, EPOR, ATP5MJ, HROB, COX5B, CHD9, CENPA, BAD, ANKRD13C-DT, AMH, CDHR5, BOP1, H2AC6, ANO10, GSTA1, ARMCX5, APTX, ASTN1, GPX7, ARHGAP26, GIP, AAK1, ARIH2, ARAP3,
CD6, CAMK2G, GNB3, DAXX, CDH18, CNIH1, GFI1B, CHST3, SLC14A2, CASP10, TIMM10B, SACK1E, H2AC4, FXYD3, OXCT1, H2AZ2, SLC2A9, DUSP3, COL5A1, NGRN, CHKA, DBN1, GINS3, DIO2, FERMT2,
ADGRF5, IKBKE, H2AC8, BCL6, BCKDHB, PPP1R13B, CYP51A1, ALAD, C7, EPB41L1, GRIA2, TRAM2, GPLD1, ADRB3, GPR25, ATP6V0A1, ARFGEF2, DENND5A, CXCL1, COL11A2, CRYBB1, PSME2, ANKLE2, ELMO1, GMPR2,
ANXA5, ASNS, BACH1, ADSS2, EGFR, MRM2, ADGRE3, CDC14A, CCNC, ARMC8, AP1M2, PEX11A, DDOST, DDR1

Set: CPC015 MCF7 24H-naproxol-10.0
